Gene set: LJP007 MCF7 24H-GSK-1059615-3.33
Species: Homo sapiens
Database: Enrichr library LINCS L1000 Chem Pert
Set type: genes differentially expressed after treatment with a drug or compound
Resource: https://clue.io/

Up-regulated or higher (133):
LUC7L3, TFAP2B, MARCHF8, GAS1, CYP1B1, LAMA3, DARS1, MAPT, SSPN, CDK19, GOLGA8B, FOXO3, WIPI1, HBP1, LOC100272216, PLBD1, MFAP5, MGLL, DEPTOR, ASPN, LETMD1, DUSP5, MXI1, PTGIS, XIST,
RNMT, LOC220594, CEMIP, DUSP4, ERBB3, SFRP4, NBPF10, RBM5, H2AC6, UPF3A, ITGB5, MYO6, CD9, IMPDH2, SEMA3B, RELB, LOC399491, NAV2, RSL1D1, MMP7, HMOX1, PIEZO2, SLC7A1, PDZK1IP1, RUNX3,
SPAG9, SNCA, THBS2, SNHG32, SULF1, WDR45, SAMD4A, MAN2A1, ADGRE5, KCTD12, PIK3IP1, SRRM2, KRT23, SPATA20, SLC5A6, PDCD6, NPIPA1, COL1A1, LUM, APPBP2, YPEL5, GATA3, ST7, FOXO4, STC2,
DDIT4, CCDC93, MTA1, ZNF281, ACBD3, NBR1, MYC, SAT1, TRAF5, ITGBL1, MKRN1, MTUS1, DDX17, SLC39A6, CD55, CCNG2, STAT1, BAZ2B, VCAN, DCLK1, BNIP3L, DEPP1, PKD1P1, DCN, ANKRD10,
TXNIP, SH3YL1, SQSTM1, IFITM1, KLHL24, PILRB, IFI6, NT5E, AP3D1, GLA, TSC22D3, PLCB4, SELENOP, PNMA2, DNAJB2, PEG3, N4BP2L2, NEAT1, MX2, LTBP3, SMAD3, EIF4B, LPIN1, BRD4, SLC38A1,
PRUNE2, CCDC92, CCNB1IP1, CTSK, ABCC3, RNF44, QPCT, TTC3

Down-regulated or lower (86):
ABCD3, ADIRF, AKR1B10, AKR1C1, AKR1C2, APOC1, APP, ARHGDIB, ARL4C, ASCL1, BTG3, BZW2, CA2, CALM1, CBR1, CCND2, CCND3, CDC20, CDK1, CFAP20, CHIC2, COL4A5, CORO1A, CPA3, DDX3Y,
DHRS11, DHRS2, DKK1, DLK1, EFNB2, ENC1, FABP5, FABP7, FAH, FGFR3, FKBP1A, FOXG1, GABPB1, GALE, GINS1, GINS2, GJA1, GPX3, GRWD1, GSTA4, GTF2A2, HEY1, HPGD, ID1, IGFBP2,
ISOC1, KRT5, LMO2, LRPAP1, MALL, MDK, ME1, METRN, MSMB, NETO2, NR2F6, PDLIM1, PLCXD1, PTGDS, PTN, PXMP2, RGS4, RPS4Y1, S100A8, SDC2, SERPINA1, SFN, SKP2, SLC25A14, SOSTDC1,
SPINK5, SPRR1A, TCTN1, TMSB15A, TMSB15B, TPPP3, TPSAB1, TPSB2, TUBB4B, UBE2N, ZWINT
